SB-674042
Homo sapiens, Enrichr library Proteomics Drug Atlas 2023

Set type: proteins whose abundance changes after treatment with a compound
Resource: https://www.nature.com/articles/s41587-022-01539-0

Up-regulated or higher (145):
- ALAS1 (5'-aminolevulinate synthase 1)
- ALMS1 (ALMS1 centrosome and basal body associated protein)
- ANAPC11 (anaphase promoting complex subunit 11)
- ANKRD13B (ankyrin repeat domain 13B)
- ANKRD13C (ankyrin repeat domain 13C)
- ANKRD24 (ankyrin repeat domain 24)
- ASPM (assembly factor for spindle microtubules)
- ATF6 (activating transcription factor 6)
- AZGP1 (alpha-2-glycoprotein 1, zinc-binding)
- B3GNT3 (UDP-GlcNAc:betaGal beta-1,3-N-acetylglucosaminyltransferase 3)
- BAIAP2 (BAR/IMD domain containing adaptor protein 2)
- BBS2 (Bardet-Biedl syndrome 2)
- BDP1 (BDP1 general transcription factor IIIB subunit)
- BLZF1 (basic leucine zipper nuclear factor 1)
- BSG (basigin (Ok blood group))
- CALM2 (calmodulin 2)
- CAMK1 (calcium/calmodulin dependent protein kinase I)
- CASP2 (caspase 2)
- CCDC170 (coiled-coil domain containing 170)
- CCND3 (cyclin D3)
- CCPG1 (cell cycle progression 1)
- CELSR2 (cadherin EGF LAG seven-pass G-type receptor 2)
- CENPP (centromere protein P)
- CFAP57 (cilia and flagella associated protein 57)
- CHKA (choline kinase alpha)
- CLNS1A (chloride nucleotide-sensitive channel 1A)
- CSNK1D (casein kinase 1 delta)
- CTNND2 (catenin delta 2)
- CYP24A1 (cytochrome P450 family 24 subfamily A member 1)
- DPY19L2 (dpy-19 like 2)
- DPYD (dihydropyrimidine dehydrogenase)
- DXO (decapping exoribonuclease)
- EAF1 (ELL associated factor 1)
- ELOC (elongin C)
- ENO1 (enolase 1)
- EPOP (elongin BC and polycomb repressive complex 2 associated protein)
- FAM193A (family with sequence similarity 193 member A)
- FEM1A (fem-1 homolog A)
- FKBP1A (FKBP prolyl isomerase 1A)
- FN1 (fibronectin 1)
- FOXD2 (forkhead box D2)
- FOXJ2 (forkhead box J2)
- FTL (ferritin light chain)
- FZD2 (frizzled class receptor 2)
- G3BP2 (G3BP stress granule assembly factor 2)
- GALNT1 (polypeptide N-acetylgalactosaminyltransferase 1)
- GCSH (glycine cleavage system protein H)
- GJB3 (gap junction protein beta 3)
- GLT8D1 (glycosyltransferase 8 domain containing 1)
- GPN3 (GPN-loop GTPase 3)
- HERPUD1 (homocysteine inducible ER protein with ubiquitin like domain 1)
- HNRNPA1 (heterogeneous nuclear ribonucleoprotein A1)
- IER2 (immediate early response 2)
- IFITM3 (interferon induced transmembrane protein 3)
- IL17RB (interleukin 17 receptor B)
- INPP5J (inositol polyphosphate-5-phosphatase J)
- IPPK (inositol-pentakisphosphate 2-kinase)
- IRX4 (iroquois homeobox 4)
- JUNB (JunB proto-oncogene, AP-1 transcription factor subunit)
- LMO4 (LIM domain only 4)
- LRP1 (LDL receptor related protein 1)
- LRP11 (LDL receptor related protein 11)
- LRRK1 (leucine rich repeat kinase 1)
- LSM10 (LSM10, U7 small nuclear RNA associated)
- MAGEA6 (MAGE family member A6)
- MEMO1 (mediator of cell motility 1)
- MIEF1 (mitochondrial elongation factor 1)
- MLPH (melanophilin)
- MRPS18C (mitochondrial ribosomal protein S18C)
- MT2A (metallothionein 2A)
- MYO15B (myosin XVB)
- NAPB (NSF attachment protein beta)
- NCOA6 (nuclear receptor coactivator 6)
- NDUFA9 (NADH:ubiquinone oxidoreductase subunit A9)
- NIP7 (nucleolar pre-rRNA processing protein NIP7)
- NOP10 (NOP10 ribonucleoprotein)
- NPNT (nephronectin)
- NR1H2 (nuclear receptor subfamily 1 group H member 2)
- NR2F6 (nuclear receptor subfamily 2 group F member 6)
- NTN1 (netrin 1)
- OASL (2'-5'-oligoadenylate synthetase like)
- OBSL1 (obscurin like cytoskeletal adaptor 1)
- ODC1 (ornithine decarboxylase 1)
- OGFRL1 (opioid growth factor receptor like 1)
- PAFAH1B2 (platelet activating factor acetylhydrolase 1b catalytic subunit 2)
- PALB2 (partner and localizer of BRCA2)
- PCLO (piccolo presynaptic cytomatrix protein)
- PEG10 (paternally expressed 10)
- PEX7 (peroxisomal biogenesis factor 7)
- PFKFB1 (6-phosphofructo-2-kinase/fructose-2,6-biphosphatase 1)
- PGBD1 (piggyBac transposable element derived 1)
- POLR2L (RNA polymerase II, I and III subunit L)
- PPP1R14C (protein phosphatase 1 regulatory inhibitor subunit 14C)
- PPP2R3A (protein phosphatase 2 regulatory subunit B''alpha)
- PRELID3B (PRELI domain containing 3B)
- PRMT6 (protein arginine methyltransferase 6)
- PROS1 (protein S)
- RAB21 (RAB21, member RAS oncogene family)
- REEP1 (receptor accessory protein 1)
- REEP3 (receptor accessory protein 3)
- RETREG2 (reticulophagy regulator family member 2)
- RGN (regucalcin)
- RHOT2 (ras homolog family member T2)
- RPL32 (ribosomal protein L32)
- RPL37A (ribosomal protein L37a)
- RPS21 (ribosomal protein S21)
- SAMTOR (S-adenosylmethionine sensor upstream of mTORC1)
- SEL1L (SEL1L adaptor subunit of SYVN1 ubiquitin ligase)
- SET (SET nuclear proto-oncogene)
- SEZ6L2 (seizure related 6 homolog like 2)
- SH3BP2 (SH3 domain binding protein 2)
- SLC25A44 (solute carrier family 25 member 44)
- SLC37A1 (solute carrier family 37 member 1)
- SPATA2L (spermatogenesis associated 2 like)
- SPCS1 (signal peptidase complex subunit 1)
- SPRYD3 (SPRY domain containing 3)
- STARD7 (StAR related lipid transfer domain containing 7)
- SUMO1 (small ubiquitin like modifier 1)
- TBC1D20 (TBC1 domain family member 20)
- TET2 (tet methylcytosine dioxygenase 2)
- TFCP2L1 (transcription factor CP2 like 1)
- THAP1 (THAP domain containing 1)
- THAP11 (THAP domain containing 11)
- TIMM10B (translocase of inner mitochondrial membrane 10B)
- TMEM160 (transmembrane protein 160)
- TMEM200A (transmembrane protein 200A)
- TMEM9 (transmembrane protein 9)
- TNFAIP1 (TNF alpha induced protein 1)
- TNFRSF12A (TNF receptor superfamily member 12A)
- TOB2 (transducer of ERBB2, 2)
- TRIM8 (tripartite motif containing 8)
- ULK1 (unc-51 like autophagy activating kinase 1)
- USP11 (ubiquitin specific peptidase 11)
- USP30 (ubiquitin specific peptidase 30)
- WDR20 (WD repeat domain 20)
- WHAMM (WASP homolog associated with actin, golgi membranes and microtubules)
- ZCCHC10 (zinc finger CCHC-type containing 10)
- ZFAND6 (zinc finger AN1-type containing 6)
- ZNF184 (zinc finger protein 184)
- ZNF513 (zinc finger protein 513)
- ZNF557 (zinc finger protein 557)
- ZNF697 (zinc finger protein 697)
- ZNF771 (zinc finger protein 771)
- ZNF8 (zinc finger protein 8)
- ZSCAN29 (zinc finger and SCAN domain containing 29)

Down-regulated or lower (142):
AASDH, ACP6, ADIRF, ADPRHL1, AKR1C3, AMPD1, ANKRD18B, APOE, ATF3, ATP5PF, ATP6V0C, ATXN7L1, BAHCC1, BID, BOK, C1D, C1QTNF3, CA8, CACHD1, CCDC15, CCDC158, CCDC71, CDC42, CERS4, CFAP410,
CHPF2, CMC4, COL14A1, COQ9, CUL9, DCHS1, DDX46, DES, DNM1, DPY30, ENSA, ERBB3, FBXO17, FLNB, FUNDC1, GDF15, GMDS, HACD1, HBA1, HDAC8, HSBP1, IFT70B, JPT1, KDELR2, KDM4D,
KIAA1958, KLHDC10, KMT2B, KSR2, LEPROTL1, LRIG3, MAP2, MARCKSL1, MATR3, MDH2, MED30, MED8, METTL25, MIEF2, MPV17L2, MSH5, MTPN, MTX2, MYNN, NAXE, NCOA1, NDFIP1, NF1, NR1D2, OSGIN1,
OVCA2, PBLD, PLXNB1, POLR1D, POMP, PPCDC, PRG4, PRRG1, PSIP1, PSMC1, PTPRU, RABAC1, RAPGEF5, RPGR, RPL29, RPL36AL, RPL37, SAXO6, SEC22A, SERINC1, SEZ6L2, SGTB, SLC29A2, SLC37A4, SLC6A17,
SMIM19, SNRNP35, SNRPF, SOX13, SPEG, SRR, SRSF8, SUCO, SVBP, TAF1D, TAOK2, TET3, TMC4, TMCO4, TMEM147, TMEM41B, TMEM87B, TMOD2, TMSB10, TOMM20, TP53, TP53I3, TRIM29, TSPAN3, TTLL4,
TTN, WLS, XRCC5, YAF2, YBX3, ZBED2, ZFP62, ZFP90, ZKSCAN2, ZMAT3, ZNF185, ZNF236, ZNF480, ZNF658, ZNF700, ZNF91, ZRSR2
